# Celecoxib Rofecoxib Chronically Il1Beta GSE95500 2

Organism: Mus musculus
Source: Enrichr library RNAseq Automatic GEO Signatures Mouse
Set type: genes differentially expressed between conditions of a GEO RNA-seq study

Up-regulated or higher (250):
1810062G17Rik, 2210418O10Rik, 2610524H06Rik, 5730596B20Rik, 9330151L19Rik, Aagab, Adh7, AI429214, Aimp2, Aknad1, Akr1b1, Anapc7, Ankrd50, Aopep, Arfgap1, Arfgef2, Armcx4, Atp5mc1, Bambi, BC022687, Bcar3, Bmx, Calhm5, Camk2g, Cav3,
Cavin4, Ccdc167, Ccn1, Ccn5, Cdon, Cfap157, Cipc, Clcc1, Clec14a, Cma1, Commd1, Commd3, Cyp51, Dctn6, Dexi, Dhrs3, Dhx32, Dhx57, Dido1, Dusp10, Eeig1, Eif2d, Eif4enif1, Elf4, Epm2aip1,
Erg28, Exoc6, Exosc8, Fads1, Fam13c, Fance, Fbxo17, Fbxo30, Fhl2, Fig4, Fubp1, Fv1, Fzd7, Gabre, Gabrq, Gm12021, Gm13835, Gm15387, GM15662, Gm18190, Gm20695, Gm4631, Gm8113, Gm9958, Gng5,
Gps1, Gpsm2, H1f9, Haus5, Hinfp, Hjurp, Hmgcs1, Hnrnpdl, Hoxb6, Hoxb7, Hsd17b7, Hsp90b1, Hspb2, Htt, Idi1, Idi1-ps1, Ift22, Il5, Inpp5b, Intu, Irf6, Jmjd4, Jmjd6, Kbtbd13, Kcne4,
Kdm8, Kif13b, Klhdc2, Klhl23, Kpna2, Krt18, Lars2, Ldlr, Lig3, Lratd1, Lrrc42, Luc7l3, Mageh1, Mat2a, Mcm6, Mical1, Mkrn2, Mlf1, Mlh1, Mllt10, Mob2, Mrpl23-ps1, Mrps28, Msmo1, Mtbp,
Mtmr3, Myct1, Ncoa6, Nemp1, Nfrkb, Nme2, Nphp3, Nr2c2, Nsmce4a, Ntf3, Nup88, Nup93, Orc1, Ost4, Pbdc1, Pcdh11x, Pdia6, Phf23, Phykpl, Pigx, Pik3c2b, Pkig, Plekha5, Plpp5, Pms2,
Pogz, Polr2h, Polr3e, Pomp, Ppp1r3b, Prorsd1, Ptch2, Ptpn3, Pttg1, Pus3, Rab17, Rangrf, Rarb, Rasl11a, Rassf1, Rbx1, Rexo2, Rfc5, Rgs4, Rit1, Rnd3, Rnpc3, Rpa1, Rpl23a, Rpl29,
Rpl36al, Rpl37rt, Rps27a-ps3, Rps7-ps3, Rrm1, Sat1, Sephs1, Serac1, Sertad3, Setd5, Sft2d3, Shfl, Shld1, Sir2l1, Siral2, Slc20a1, Slc22a1, Slc26a1, Slc35b1, Slc38a1, Slf1, Smg5, Smpd2, Spaca6, Spata7,
Specc1, Sqle, Srp9, Srsf5, Stard4, Stbd1, Stx8, Synj2, Taf1b, Tardbp, Tbx18, Tcf20, Tet1, Tmem254, Tmem97, Tnfrsf11b, Tnfsf13b, Top3a, Trim16, Trim24, Tspyl5, Tuba1b, Tubb5, Tubgcp6, Usp13,
Usp28, Utp14b, Vamp1, Vps13d, Vps39, Wdfy1, Wdr44, Wnt16, Wrnip1, Zbtb25, Zdhhc24, Zfc3h1, Zfp207, Zfp3, Zfp322a, Zfp382, Zfp652, Zfp687, Zfp7, Zfp773, Zfp810, Zfp931, Zfp970, Zfyve26, Zranb2

Down-regulated or lower (250):
A3galt2, Acod1, Actr6, Acvrl1, Adgrg1, Adrb2, AI607873, AIM1, Akap12, Aldh2, Alkal2, Ap4b1, Por, Arl4d, Arrdc2, Dok1, Atp2b2, Atp9a, Avil, AW822252, Bche, Bcl2a1d, Bcl2l1, Btg2, Ccdc71l,
Cd33, Cdkn1c, Cdo1, Cebpb, Celf5, Cldn19, Cmpk2, Col16a1, Cotl1, Coxfa4l3, Cpne1, Cracr2b, Csrnp1, Cth, Ctrl, Cxcl10, Cxcl5, Cytip, Daam2, Daxx, Dclre1b, Ddit4, Depp1, Dhx58, Dsg1b,
Dusp1, Dynll2, Eda, Egfl8, Egln2, Egr2, Enc1, Errfi1, Fam107a, Fam177a2, Farp2, Fer1l6, Ferry3, Fscn2, Fut2, Fzd9, Gadd45g, Galnt17, Galnt2, Gchfr, Gfap, Gja4, Glul, Gm11225, Gm11410,
Gm12250, Gm12350, Gm12792, Gm13339, Gm13340, Gm13341, Gm14667, Gm14760, Gm15304, Gm15515, Gm17383, Gm18407, Gm20518, Gm20768, Gm21596, Gm4034, Gm43302, Gm43941, Gm4609, Gm5431, Gm7972, Gp1bb, Gramd1c, Gria2, Grik4,
Grn, Gsap, Ngb, Hcls1, Helz2, Hk1, Hmga1b, Homer1, Ifi203, Ifi204, Ifi205, Ifi206, Ifi209, Ifi211, Ikzf1, IL1F9, Il1rn, Il20rb, Il6, Irf2bp2, Irf7, Itpripl1, Jaml, Kcna5, Kcnk1,
Kdm6b, Khk, Klf2, Kyat1, Layn, Lbx1, Lgals3bp, Lipg, Lrrc47, Lrrc8c, Ly6c2, Mafb, Man2b2, Map3k6, Map4k2, Mfsd2b, Mocs1, Ms4a4a, Ms4a4c, Ms4a6b, mt-Atp6, mt-Atp8, mt-Cytb, mt-Nd1, mt-Nd2,
mt-Nd4, mt-Nd4l, mt-Nd5, mt-Nd6, Mtrnr2l7, Ncmap, Nfatc2, Nod2, Nrgn, Ntng1, Nuak2, Oas1a, Oas1b, Oas3, Oasl1, Os9, Parp10, Parvb, Pde4c, Pdgfc, Pik3cd, Pim3, Plek, Plekha4, Plxnb1,
Pml, Pnp, Polr2a, Prmt2ip, Prr15l, Pstpip2, Ptx3, Ranbp9, Rasd1, Rasip1, Rbl1, Relt, Rhbdd2, Rhob, Ripk4, Zfp36, RP23-296K6.1, Rprml, Rsad2, Rtl8c, Rtp4, Rundc1, Runx3, Saa1, Saa3,
Scn2b, Sdc3, Sell, Sema3e, Sema4g, Sema7a, Sla, Serpina3f, Serpina3n, Sez6l2, Sgk1, Sh2d5, Siglece, Sik1, Slc10a6, Slc25a33, Slc27a3, Slc6a12, Slc8a2, Snx10, Sorcs2, Sowahc, Spry1, Spry4, Sult1a1,
Sytl1, Tap1, Tbx3, Tcof1, Tead4, Tfip11, Tgfbr3l, Tiparp, Tlr7, Tlr8, Tnfrsf21, Tns2, Tob2, Tpm3-rs7, Tra2a, Trim25, Trim30a, Trim30d, Tsku, Txnip, Ucn2, Ucp2, Vmn1r65, Vps72, Zbp1

Study: GSE95500
